GSE178292 0 V 1 MELPHALAN HUMAN
Homo sapiens, Enrichr library RummaGEO DrugPerturbations 2025

Study: GSE178292
Set type: genes differentially expressed after treatment with a drug or compound
Resource: https://rummageo.com/

Up-regulated or higher (143):
BTBD8, ZSWIM6, DHCR24, FAM107B, CYB5B, TGFBR2, MUSK, ZNF608, ATL1, ALDH1L2, ASS1, EFEMP1, KIF21B, ASNS, CLIC5, ABITRAM, RIPOR2, ALDH6A1, PSPH, PIK3CG, TUBE1, CALCOCO2, GCH1, FDPS, GARS1,
ACSL3, PCYT2, CLDN12, TTC14, PPP2R5C, MTHFD1L, SLC7A11, FBXL20, TRAF3IP3, LMBR1, SEPSECS, SLC12A8, WWC3, SNTB1, SQLE, FASN, SLC2A3, ETV1, MAP2K6, AARS1, MSMO1, LOC102724560, SLCO4C1, F2R, PSAT1,
STK24, DNASE2, TRIM38, VSIG2, SLC12A6, TLR6, IDH1, MKRN1, FDFT1, RUNX2, MVK, LIMA1, RMI2, LDLR, INSIG1, RAB11FIP1, SCD, PLEKHA7, HMGCR, TPM4, NPIPB2, NARS1, ERCC6, TTC19, HSD17B7,
TES, PAPSS1, GDNF, CLIC4, CPT2, TNFSF10, ARHGAP12, PTPN4, OAS1, JDP2, SESN2, PILRB, TMEM154, DUSP6, SLC1A4, STARD4, PRNP, ICOSLG, ETV5, VCL, EGR1, AIM2, ETV4, LONRF1, ERN1,
DHCR7, SH2B3, ADM2, GNE, MARS1, CYP51A1, CLCN6, ID2, GGPS1, CARS1, ARHGAP31, KCNG4, KMT5A, SC5D, ACLY, ST8SIA4, PABPC1L, EDEM1, SPRED2, HMGCS1, VWA5A, SOAT2, IDI1, SREBF2, SERINC3,
YARS1, S1PR1, C1QTNF9B, FIGNL1, WIPI1, NLRP7, KLF11, INPP5D, SYNM, SLC43A1, ELOVL6, APOL6, ADD3, GPT2, LILRB1, TSC22D3, KIAA1217, PHGDH

Down-regulated or lower (59):
- MRPS6 (mitochondrial ribosomal protein S6)
- TFB2M (transcription factor B2, mitochondrial)
- VTA1 (vesicle trafficking 1)
- GUCY1A2 (guanylate cyclase 1 soluble subunit alpha 2)
- SRSF6 (serine and arginine rich splicing factor 6)
- NDC1 (NDC1 transmembrane nucleoporin)
- JCHAIN (joining chain of multimeric IgA and IgM)
- ABCA1 (ATP binding cassette subfamily A member 1)
- RPL7L1 (ribosomal protein L7 like 1)
- C14orf132 (chromosome 14 open reading frame 132)
- RRM2 (ribonucleotide reductase regulatory subunit M2)
- SLC25A32 (solute carrier family 25 member 32)
- NGDN (neuroguidin)
- EIF5 (eukaryotic translation initiation factor 5)
- OR10A3 (olfactory receptor family 10 subfamily A member 3)
- RDH13 (retinol dehydrogenase 13)
- HSP90AA1 (heat shock protein 90 alpha family class A member 1)
- PROKR2 (prokineticin receptor 2)
- HERPUD1 (homocysteine inducible ER protein with ubiquitin like domain 1)
- NME1-NME2 (NME1-NME2 readthrough)
- RBM7 (RNA binding motif protein 7)
- NUDCD1 (NudC domain containing 1)
- HSPA5 (heat shock protein family A (Hsp70) member 5)
- TIGD2 (tigger transposable element derived 2)
- HSPH1 (heat shock protein family H (Hsp110) member 1)
- SCO1 (synthesis of cytochrome C oxidase 1)
- TIMM21 (translocase of inner mitochondrial membrane 21)
- SEC14L1 (SEC14 like lipid binding 1)
- ZMAT3 (zinc finger matrin-type 3)
- UBE2V2 (ubiquitin conjugating enzyme E2 V2)
- PUS7 (pseudouridine synthase 7)
- HSPA8 (heat shock protein family A (Hsp70) member 8)
- GMPS (guanosine monophosphate synthase)
- RUNX1T1 (RUNX1 partner transcriptional co-repressor 1)
- CHORDC1 (cysteine and histidine rich domain containing 1)
- MAPKAP1 (MAPK associated protein 1)
- EIF2S1 (eukaryotic translation initiation factor 2 subunit alpha)
- PINX1 (PIN2 (TERF1) interacting telomerase inhibitor 1)
- ESF1 (ESF1 nucleolar pre-rRNA processing protein)
- SEPHS1 (selenophosphate synthetase 1)
- THEM4 (thioesterase superfamily member 4)
- UTP4 (UTP4 small subunit processome component)
- HSPA1A (heat shock protein family A (Hsp70) member 1A)
- LYAR (Ly1 antibody reactive)
- BRME1 (break repair meiotic recombinase recruitment factor 1)
- GATC (glutamyl-tRNA amidotransferase subunit C)
- RAB38 (RAB38, member RAS oncogene family)
- SRSF3 (serine and arginine rich splicing factor 3)
- CALR (calreticulin)
- SLC25A21 (solute carrier family 25 member 21)
- BRIX1 (biogenesis of ribosomes BRX1)
- POLR1F (RNA polymerase I subunit F)
- ADM (adrenomedullin)
- NOL11 (nucleolar protein 11)
- NOP58 (NOP58 ribonucleoprotein)
- STIP1 (stress induced phosphoprotein 1)
- PDIA3 (protein disulfide isomerase family A member 3)
- GRPEL1 (GrpE like 1, mitochondrial)
- IRF4 (interferon regulatory factor 4)
